Genes Up-Regulated In HD Fibroblasts Treated With ZFP-C Vs Control GSE127820
Mus musculus, Enrichr library HDSigDB Mouse 2021

Study: GSE127820
Set type: gene signatures collected for Huntington's disease research
Resource: https://www.hdinhd.org/

Genes (675):
Col4a1, Atad1, Stk3, Zbtb40, Wrnip1, Tmed9, Penk, Emc10, Steap3, Fam162a, Tmx1, Glb1, Sting1, Dnajc10, Nt5c2, Lin7b, Parp9, Glud1, Osr2, Arf6, Dusp18, Csnk1g3, Phf23, Pacsin3, Id3,
Pcgf5, Heph, Amdhd2, Zfp36l2, Sgcg, Cflar, Pxylp1, Clu, Cfb, Prkab1, Tmem106a, Kbtbd2, Pdpn, Mzf1, Cxcl10, Hmgn5, Clpp, Smchd1, Gmpr2, Xrra1, Ncoa3, Postn, Zbtb34, Lgals9, Hbp1,
Bcat1, Ctbs, Mrpl33, Nipsnap3b, Hcfc1r1, P4ha3, Ubr2, Zscan18, Praf2, Rsad2, Gbp5, Armcx6, Papolb, Arid4b, Synj2bp, Pnpt1, Paqr7, Edn1, Hebp1, Nos1, Fis1, Kbtbd7, Sash1, Ccng2, Snx3,
Rnf213, Adam17, Dcun1d1, Gch1, Tmem219, Cmpk2, Cox15, Angptl1, Htra2, Slc18b1, Washc3, Kif13a, Dele1, Pcolce2, Pycard, Socs2, Arrdc3, Ifih1, Batf2, Id4, Anxa4, Erich1, Cryab, Pltp, Nipsnap1,
Adprs, Crebrf, Cxcl3, Ehhadh, Bcl2l13, Atp6ap1l, Aga, Ralgps2, Kcnj15, Rps6ka5, Uba7, Apba3, Psmb8, Atg4a-ps, Ppm1a, Ccn2, Clpb, Mrpl42, Nrsn2, Max, Krtap1-4, Gbp2b, Rabac1, Mettl27, Krt33a,
Abraxas2, Prss23, Lrrc55, Cables1, Krtap9-21, Asphd2, Etv2, Polk, Fastkd1, Cnp, Rnf130, Crtap, Pik3ip1, Fez2, Ifnb1, Pi4k2b, Cldn23, Daglb, Klf4, Stk38l, Pax9, Rab29, Gpbp1l1, Kbtbd8, Pgk1,
Csrp3, Klf3, Gadd45a, Gemin8, Bola1, Toe1, Trim21, Anapc13, Pik3c2a, Myd88, Dglucy, Il33, Lztr1, Ddx59, Ccdc90b, Ppp1r3c, Nfe2l2, Cd109, Myl6b, Hexa, Amacr, Hdx, Trim38, Rusc1, Stx17,
Dhx58, Fkbp1b, Tgfbr3, Klf6, Lrp11, Vamp5, Nrep, Gata6, Acot4, Gtpbp8, Rnf13, Stom, Tsc22d3, Bnip3, Git2, Pitpnm3, Hspb2, Ints9, Aida, Il22ra1, Fcho2, Cdc26, Robo3, Ddit4, Ctss,
Spry2, Plscr4, Tmem50a, Slfn5, Cebpb, Naa38, Serpinf1, Dedd, Hk2, Nub1, Fgf5, Mrpl34, Epgn, Chchd4, Rbck1, Cfl2, Dpp4, Podxl, Tnfsf10, Rsrp1, Unc93b1, Nthl1, Tmem147, Tfpt, Ndufa3,
Thbs2, Pafah2, B3galt4, Klf10, Rufy3, Prr5, Sspn, Ndrg1, Trib3, Shisa5, Irf2, Erich2, Wbp2, Shroom3, Scamp1, Apoc3, Slc39a6, Rragc, Chchd6, Zmat5, Cnot8, Smad7, Ssbp2, Dpysl3, Rtp4,
Swt1, Ddx60, Shox2, Dhps, Phlda1, Adam10, Azi2, H2ac19, Herpud2, Trim23, Itm2a, Snx6, Enpp2, Tbx3, Ctbp2, Rabl3, Fem1c, Notch2, Tmem87a, Synpo2, Grtp1, Mxd3, Ypel3, Pmaip1, Tmem140,
Siae, Trappc3, Ppm1n, Smarcal1, Sp110, Fam124a, Hrh1, Trim25, Nmi, Nckap5, Rab23, Tnfaip3, Asap3, Ahcyl2, Samhd1, Bbx, Zfp90, Babam2, Tgfbi, Calcoco2, Ankmy2, Pappa, Armcx1, Lamp2, Foxf1,
Trim14, Parp4, Cpt2, Lipa, Lrrc75b, Pcyox1, Asah1, Ceacam2, Pck2, Kcnj12, Eif4e2, Tpra1, Thoc6, Tia1, Chsy1, Rhbdd1, Adcy7, Mov10, Sp100, Cxcl11, Mxi1, Casp1, Trmt10a, Sulf1, Pla2g1b,
Cdyl, Lgals8, Hmox1, Efemp1, Serpinb9h, Brap, Npc2, Vezf1, Jak2, Ttc33, Nkx3-1, Cep57l1, Parp3, Il18bp, Gdf15, Rimklb, Mtrf1, Ppp1r15a, Smarcad1, Tmem109, Tlcd1, Nbea, Tm2d2, Ptgfr, Syngr2,
Akap7, Acvrl1, Itm2b, Ly96, Sh3bgrl, Tra2a, Aldh1a3, Irf2bp2, Nudcd1, Trio, Idh1, Sh3kbp1, Tent2, Ckb, Pcmtd1, Rbm43, Cldnd1, Ubxn2a, Sema3b, Psme1, Pnpla6, Slc16a4, Papola, Cd46, Sgca,
Adam21, Bnip3l, Prps1, Tm4sf1, Rpp30, Zfp14, Dffb, Bbc3, Creb3, Pmp22, Glrx, Gins3, Ifitm2, Kdm3a, Kbtbd6, Dnajc17, Ada, Foxo3, Sost, Slc50a1, Gpbp1, Dusp1, Antxr1, Creb5, Slc35a5,
Camk2d, Isca1, Adam12, Il20rb, Pter, Ackr3, Dlgap1, Psap, Cog5, Usp28, Ski, Nup160, Sytl3, Sec14l4, Spag9, Bst2, Rpgr, Itga6, Nrde2, Wdr48, Tcea3, Atxn1, Smim14, Atg4c, Foxq1,
Eif1, Irak3, Ufd1, Ifitm1, Slc25a36, Adra2a, Ankrd28, Ppt1, Fkbp4, Pnisr, Klf11, Gnb5, Zfas1, Xaf1, Gprc5a, Ogfr, Ndc1, Smim11, Trappc2b, Psmb9, Dhrs7, Braf, Ppp2r2a, Trank1, Psmd10,
Pde4b, Dhx40, Lmcd1, Zranb3, Ctsg, Fhl2, Rbms1, Xrn1, Crebzf, Mr1, Cyp24a1, Jade2, Dcun1d4, Adm2, Dcun1d2, Prorp, Cyb561d2, Rrn3, Lgals3bp, Zcwpw2, Trim69, Ctxn3, Smad6, Mx2, Tor2a,
Slc25a37, Prkacb, Alg14, Ifit2, Ppig, Grem2, Reep5, Taf8, Ripk4, Fst, Osbpl1a, Ly6k, Wsb1, Zfyve1, Actc1, Vipas39, Dpyd, Dynlt5, Gbp7, Limk2, Prmt7, Bmf, Dffa, Rcan1, Rab10,
Hes1, Slc38a2, Borcs7, Elf2, Mvb12a, Tceanc2, Nipal2, Arsk, Atf4, Gca, Tsacc, Cep97, Aldoc, Plscr1, Ap5s1, Asb7, Samd9l, Fmr1, Ifi35, Arhgap27, Tcn2, Eif2ak2, Il1r1, Acp2, Rnd3,
Atp2b4, Pamr1, Dpysl2, Gabarapl1, Sgk1, Yipf4, Pdcd4, Plpp1, Mcub, Ccrl2, Sh2d4a, Lox, Kat2b, Zbtb38, Hexim2, Cd40, Hrh2, Wasf1, Appbp2, Ift70a2, Erp29, Hmga2, mt-Nd1, Krtcap2, Isg20,
Btg1, Cyb5d2, Galnt15, Cnep1r1, Yme1l1, Sigirr, Gykl1, Ubxn8, Irf9, Cav1, Cdh13, Cdkn1a, Gnpnat1, Exd2, Ptgs1, Ogt, Hspa1a, Grk5, Nfatc2, Rras2, Tap1, Ptgir, Comtd1, Blzf1, Pgf,
Emp1, Filip1l, Pdk1, Prok2, Hspa1b, Abhd16a, Pkig, Fkbpl, Usp33, Tamalin, Jag1, Ifna14, Gadd45b, Gnb4, Pdzrn3, Dzip3, B2m, Sgsm3, Tnfrsf14, Kank1, Sertad3, Stau1, Ptgr2, Styk1, Nupr1,
Pxk, Sppl3, Sat1, Tcaim, Map3k7cl, Ier5l, Chrac1, Fdps, Krt16, Rmp64, Ido1, Ncoa7, Hsdl2, Casp7, Gtf2ird2, Ttc39b, Gpcpd1, Lmo2, Pdcd1lg2, Gal3st4, Ppp1r21, Acbd5, Nfatc2ip, Tlr3, Mrpl24,
Sac3d1, C1galt1c1, Fam180a, Ubl7, Phf11c, Tm2d3, Lhfpl2, Septin6, Tymp, Itfg2, Themis2, Slc15a3, Ndrg3, Fchsd1, Syce3, Fhit, Ak4, Tbcel, Irf1, Tgif1, Mtmr11, Procr, Stard5, Sms, Ctnnbl1,
Acot8, Higd2a, Id1, Slc16a3, Fbxo6, Apol6, Jdp2, Plekhf1, Hdac6, Exosc4, Ttll3, Casp8, Abi1, Herc6, Cdc42ep3, Sqor, Stc2, Il15ra, Fam76a, Cnpy4, Ascc1, Micos13, Rab24, Tarbp2, Trafd1
